Set: Bergenin_CHP-212
Species: Homo sapiens
Database: Harmonizome dataset Tahoe Therapeutics Tahoe 100M Perturbation Atlas
Description: Bergenin perturbation in CHP-212 cell line (Tahoe Therapeutics)
Set type: drug perturbation
Association: gene-drug perturbation associations by differential expression of gene following drug perturbation
Measurement: gene expression by RNA-seq

Increased expression (100):
PTPRD, LSAMP, GAPDH, NALF1, VCL, ACTG1, COL1A1, FMN1, VIM, RPS6, RPS12, NPAS2, RPL37A, TPT1, RPS3, TLE4, RAD51B, PTMA, TMSB10, EIF1, SYT1, RPL23, ZSWIM6, EXT1, PITPNC1,
THSD4, RPL19, BCAS3, TCF7L2, STAT3, BPTF, FTL, IMMP2L, ZBTB20, RPL34, RPL27, SMYD3, HNRNPH1, PCBP2, PDE10A, RPS2, PLAT, B2M, RPL36, RPLP1, TEAD1, MYCN, GSE1, PDE4D, ANKRD12,
HSP90AA1, RPL26, VPS13B, RPS17, RPS27A, RPS19, EFNA5, DNMBP, LPP, RPS23, PPFIBP1, RPL31, RPS29, KLF6, RPL7A, RPL18, ITGA2, ARB2A, RPS8, RPLP0, MYO6, RSL1D1, ANKS1A, MAGI2, HLA-A,
GATA3, PRRC2C, ZMIZ1, SET, AKAP12, SLIT2, RPL9, ADAR, RPL12, HNRNPA2B1, ZNF804A, SCAPER, NPM1, TBX2, EIF2AK2, ARHGAP9, RPL37, RPL13A, UNC5C, RPL30, PTPRK, LRRFIP1, CTNND1, IFI6, RABGAP1L

Decreased expression (100):
- DDX1 (DEAD-box helicase 1)
- IGF2 (insulin like growth factor 2)
- GULP1 (GULP PTB domain containing engulfment adaptor 1)
- LPIN1 (lipin 1)
- HSPA5 (heat shock protein family A (Hsp70) member 5)
- RBPJ (recombination signal binding protein for immunoglobulin kappa J region)
- HSP90B1 (heat shock protein 90 beta family member 1)
- MEIS2 (Meis homeobox 2)
- NUFIP2 (nuclear FMR1 interacting protein 2)
- GOLGA4 (golgin A4)
- ADGRG6 (adhesion G protein-coupled receptor G6)
- NRG1 (neuregulin 1)
- MAP1B (microtubule associated protein 1B)
- WDR45B (WD repeat domain 45B)
- SCN9A (sodium voltage-gated channel alpha subunit 9)
- SPAG9 (sperm associated antigen 9)
- HELZ (helicase with zinc finger)
- LCORL (ligand dependent nuclear receptor corepressor like)
- PRKAR1A (protein kinase cAMP-dependent type I regulatory subunit alpha)
- ARID4B (AT-rich interaction domain 4B)
- SCD (stearoyl-CoA desaturase)
- NUP58 (nucleoporin 58)
- REV3L (REV3 like, DNA directed polymerase zeta catalytic subunit)
- MARCHF6 (membrane associated ring-CH-type finger 6)
- ZNF292 (zinc finger protein 292)
- TNRC6B (trinucleotide repeat containing adaptor 6B)
- COPA (coat protein complex I subunit alpha)
- OGA (O-GlcNAcase)
- UBA6 (ubiquitin like modifier activating enzyme 6)
- MBNL2 (muscleblind like splicing regulator 2)
- COL3A1 (collagen type III alpha 1 chain)
- GARS1 (glycyl-tRNA synthetase 1)
- C1orf21 (chromosome 1 open reading frame 21)
- AUH (AU RNA binding methylglutaconyl-CoA hydratase)
- FAM13A (family with sequence similarity 13 member A)
- SPTBN1 (spectrin beta, non-erythrocytic 1)
- MDM2 (MDM2 proto-oncogene)
- TENT5A (terminal nucleotidyltransferase 5A)
- NCAM2 (neural cell adhesion molecule 2)
- UBR5 (ubiquitin protein ligase E3 component n-recognin 5)
- RAB3GAP2 (RAB3 GTPase activating non-catalytic protein subunit 2)
- NAMPT (nicotinamide phosphoribosyltransferase)
- PHLDA1 (pleckstrin homology like domain family A member 1)
- ZFAND3 (zinc finger AN1-type containing 3)
- NDRG1 (N-myc downstream regulated 1)
- AFF4 (ALF transcription elongation factor 4)
- CEMIP (cell migration inducing hyaluronidase 1)
- BCAT1 (branched chain amino acid transaminase 1)
- CDC27 (cell division cycle 27)
- IARS1 (isoleucyl-tRNA synthetase 1)
- FRMD4A (FERM domain containing 4A)
- TNKS (tankyrase)
- NPEPPS (aminopeptidase puromycin sensitive)
- DLC1 (DLC1 Rho GTPase activating protein)
- SLC8A1 (solute carrier family 8 member A1)
- VEGFA (vascular endothelial growth factor A)
- ANKRD17 (ankyrin repeat domain 17)
- DSCAM (DS cell adhesion molecule)
- FNDC3B (fibronectin type III domain containing 3B)
- MORF4L2 (mortality factor 4 like 2)
- KCNT2 (potassium sodium-activated channel subfamily T member 2)
- KIF21A (kinesin family member 21A)
- DHX15 (DEAH-box helicase 15)
- GPC5 (glypican 5)
- NBEA (neurobeachin)
- PHF3 (PHD finger protein 3)
- ACBD3 (acyl-CoA binding domain containing 3)
- DENND1A (DENN domain containing 1A)
- PJA2 (praja ring finger ubiquitin ligase 2)
- TOB1 (transducer of ERBB2, 1)
- PDIA6 (protein disulfide isomerase family A member 6)
- COPB2 (coat protein complex I subunit beta 2)
- CARD16 (caspase recruitment domain family member 16)
- KMT2C (lysine methyltransferase 2C)
- ATF6 (activating transcription factor 6)
- TENT4A (terminal nucleotidyltransferase 4A)
- CCND1 (cyclin D1)
- PSME4 (proteasome activator subunit 4)
- CTDSPL2 (CTD small phosphatase like 2)
- ASCC3 (activating signal cointegrator 1 complex subunit 3)
- GBE1 (1,4-alpha-glucan branching enzyme 1)
- ESYT2 (extended synaptotagmin 2)
- PCDH9 (protocadherin 9)
- TAF1D (TATA-box binding protein associated factor, RNA polymerase I subunit D)
- ARHGEF12 (Rho guanine nucleotide exchange factor 12)
- ZNF451 (zinc finger protein 451)
- AP3B1 (adaptor related protein complex 3 subunit beta 1)
- SEC31A (SEC31 homolog A, COPII component)
- PRPF3 (pre-mRNA processing factor 3)
- UBE2O (ubiquitin conjugating enzyme E2 O)
- ENAH (ENAH actin regulator)
- AKT3 (AKT serine/threonine kinase 3)
- P4HA2 (prolyl 4-hydroxylase subunit alpha 2)
- CDC73 (cell division cycle 73)
- CEP95 (centrosomal protein 95)
- BIRC6 (baculoviral IAP repeat containing 6)
- PPP4R3A (protein phosphatase 4 regulatory subunit 3A)
- ARF1 (ARF GTPase 1)
- CALR (calreticulin)
- RLIM (ring finger protein, LIM domain interacting)
